# CPC006 VCAP 24H-BRD-K53414658-10.0

Organism: Homo sapiens
Source: Enrichr library LINCS L1000 Chem Pert
Set type: genes differentially expressed after treatment with a drug or compound
Resource: https://clue.io/

Up-regulated or higher (18):
AKT1, BATF, BET1, CAPN9, CDC14A, CDKN2D, CEP164, DSG2, FDFT1, IL17RC, MAT2A, NAXD, NOTCH1, PAK4, PRKCQ, QTMAN, RAC2, XBP1

Down-regulated or lower (10):
- HNRNPH2 (heterogeneous nuclear ribonucleoprotein H2)
- DNAJC4 (DnaJ heat shock protein family (Hsp40) member C4)
- MTCL1 (microtubule crosslinking factor 1)
- CYP2A7P1 (cytochrome P450 family 2 subfamily A member 7 pseudogene 1)
- DNAH17 (dynein axonemal heavy chain 17)
- CCHCR1 (coiled-coil alpha-helical rod protein 1)
- ARHGAP25 (Rho GTPase activating protein 25)
- EDA2R (ectodysplasin A2 receptor)
- IPO7 (importin 7)
- CCDC15 (coiled-coil domain containing 15)
